Organism: Homo sapiens
Source: Enrichr library LINCS L1000 Chem Pert
Set type: genes differentially expressed after treatment with a drug or compound
Resource: https://clue.io/

Up-regulated or higher (161):
NRCAM ACTL8 FAIM ADCYAP1 CCR9 LILRB3 CD200 COPZ2 SMYD3 FMO2 DUS4L GGA2 OSGIN1 PTPRF KIF20A LPCAT4 ATP2B3 ADORA1 ATG9A CACNG5 UBQLN2 CALU AURKA HOMER2 DSG2
BCLAF1 SH3BP5 NFX1 ARHGAP35 PGM5 GCFC2 CD44 FUT7 ELAC2 NOX4 ATP11A DMTF1 COMT ZW10 EHD3 BECN1 DSTN ZNF821 ANKRD17 GREM2 UTP14A PRKAR1A CENPF CD59 EHD2
BSPRY GARRE1 CCL25 G3BP1 XPO7 ITGB5 GYPA GLRA3 DDX19A CMC2 EN1 HSPH1 HOPX XPNPEP1 FLAD1 HNF4G AASS HIPK3 EPB41L2 CLPB CREB3L1 CREM SYK ARL6IP1 TMEM267
CAPN10 CD244 NPC1 AQP1 CEP104 DHRS7 GIN1 DDAH2 AMDHD2 GZMA CXCR4 PRCP CYB561 ZNF586 EI24 AMACR CCND2 APOO ART1 EIF4EBP2 ARHGAP33 ARID5B GALNT2 DYSF C11orf71
POLR1C TMEM109 PWP1 BAG4 EIF1AX SPR FRY KLHDC8A FZD8 HSF1 PSMA2 ITGB6 BRAP APOL2 ADAMTS7 MTFR1 ELF5 CXCR5 SLC35A1 H2BC4 ECH1 CACNG4 FNBP1 FGF6 DNAAF2
SRSF11 NR1H2 GUCY1B1 GALNS ERAP1 CSN1S1 TAF1A CSNK1E CCDC59 EZH2 IGHM VAPB ZBTB35 PRKAR1B CCR1 CREB1 CSNK1G1 RAD50 CERS4 ANKRD10 FOXC2 DHRS12 ANGPTL2 FUT3 NPHP4
BATF ACTL7B DEPDC1 LAP3 EGFR FGFBP1 CHD8 REG1CP ASAP3 ZNF83 GPR107

Down-regulated or lower (159):
ABHD6, ACAA1, ACAA2, ACTL7A, ADAM23, ADAM28, ADCY9, AJAP1, ALDH9A1, ALDOA, ALG12, ALPK3, AMZ2, ANK2, ANPEP, AP3S2, APEH, APOA1, APPBP2, ARAP2, ARL4C, ASS1, ATOX1, ATP5MG, BABAM2,
BCKDHB, BIRC2, C10orf95, C2orf72, C5, CAMK2B, CAPG, CARD10, CASP7, CD86, CD8A, CDHR1, CEP97, CHD3, CHEK2, CHN2, CHST5, CLCN4, CLEC1B, CLEC2B, CMKLR1, CNPPD1, COMT, COPB2, COPS2,
COPS7B, COPS8, CRISP3, CRTC3, CRY2, CRYZ, CST6, CSTA, CTNNA1, CTRB2, CTSE, CYP2E1, CYP4F11, DECR2, DHX9, DICER1, DPF2, DSP, DTNB, ELK4, ELP4, ELP5, ENDOU, ERAL1, ERG28,
ERLIN1, EZR, FAM135A, FAM53B, FKBP1A, FRS2, G3BP2, GABRP, GABRR2, GALE, GATA1, GFPT1, GNS, GRID2, GYG2, HDLBP, HEBP1, HEPH, HLF, HLTF, HMGN5, HNRNPDL, IDUA, IFNA14, IGHM,
IGSF3, IL27RA, INTS9, ISYNA1, ITSN1, JMJD7, KDELR2, KRT31, LHX2, LOC100508797, MGRN1, MSX1, NGRN, NRIP3, NUP42, OSER1, OXSM, P2RY2, PAPPA2, PCDH1, PKLR, PPID, PPP1R14B, PPP2R5D, PRKACA,
PRKCH, PSG3, PTPRC, PTPRCAP, QTRT2, RBCK1, REEP4, RETREG2, REX1BD, RPA1, RPL18, RREB1, SATB1, SBSPON, SPINK2, ST8SIA2, TDRD3, TGM1, TGM2, TIMCC, TIMM22, TMEM258, TNFAIP8, TRIM2, TSPAN3,
ULK2, VCAN, VPS39, XK, XRCC4, ZNF274, ZNF669, ZNF783, ZNHIT2

Gene list: CPC014 HCC515 6H-v4877-10.0
